Quinapril-2500 mg/kg in CMC-Rat-Kidney-0.25d
Rattus norvegicus, Enrichr library DrugMatrix

Set type: genes differentially expressed in rat or human cells and tissues after a compound
Resource: https://ntp.niehs.nih.gov/drugmatrix/

Up-regulated or higher (319):
Abhd17c, Acaa1b, Acaa2, Acadl, Acadm, Acadvl, Acox1, Acy1, Adh1c, Adi1, Adss2, Adtrp, Agrn, Aifm1, Akr1a1, Akr1b1, Aldh6a1, Amfr, Anapc11, Aspa, Atp5f1a, Atp5f1c, Atp5f1d, Atp5mc1, Atp6v0b,
Atp6v0e2, Atp6v1c1, Bdh2, Bkgd, Bmi1, Bnip3l, Bola3, Bsg, Btf3, C18h18orf32, C9h2orf69, Calml4, Cast, Ccn2, Cdc50a, Cdh1, Ciao2a, Ciapin1, Cib1, Cisd1, Cisd3, Clpp, Clpx, Cmbl, Cmc1,
Cmtr1, Cndp1, Cnot2, Commd6, Cops4, Cops9, Copz1, Cotl1, Cox14, Cox7a2l, Cox7b, Cpeb4, Cpt1a, Crat, Crb3, Crtap, Cstb, Cux1-ps1, Cxcl10, Cxcl12, Cyp2e1, Dars1, Dcxr, Ddx1, Decr1,
Degs1, Depp1, Dio1, Dlg1, Dnajc15, Dpp7, Dram2, Dusp3, Eef1b2, Ehhadh, Ei24, Eif2s1, Eif2s2, Eif3g, Eif4g2, Eif5, Elovl1, Emc2, Emc3, Epb41l5, Esd, Espn, Fam20c, Fbp1, Fmc1,
Folr1, Fth1, Fuom, Fxyd2, G0s2, G6pc1, Gadd45a, Galnt11, Gatm, Gbe1, Gdi2, Gemin6, Gfm1, Ggh, Gipc2, Glod5, Grhpr, Grpel1, Grpel2, Gsta3, Guk1, H1f0, Hadhb, Hao2, Hbs1l,
Hspa5, Hspa8, Hspbap1, Htra1, Iah1, Ifrd1, Igfbp2, Igfbp3, Ikzf5, Ip6k1, Irak2, Itm2c, Itpa, Ivd, Jun, Kat2b, Kcna2, Kgd4, Khk, Kifc1, Lactb2, Lamb1, Lamp1, Lamtor3, Ldhd,
LOC103690178, LOC302085, LOC494529, Lrpap1, Lrrc42, Ltap1, Lyrm1, Lyz2, Macrod1, Mcee, Mcrip2, Me1, Minpp1, Mpc1, Mrpl16, Mrpl28, Mrpl32, Mrps14, Mrps23, Mrps25, Mrps7, Msrb1, Mtch2, Mtmr11, Nap1l4,
Nat8f3, Ncbp1, Ndrg1, Ndufa10l1, Ndufaf8, Ndufb8, Ndufv2, Nfe2l2, Nit1, Nlgn2, Nop53, Npc2, Nr1h3, Ntmt1, Nubp1, Nudt16l1, Pacc1, Parp16, Pbld1, Pcbp4, Pccb, Pck1, Pdzd11, Pecr, Per1,
Pfdn1, Pfdn5, Pgk1, Pgm2, Phpt1, Pitpnb, Plac8, Plau, Plpbp, Pmpca, Pnpla2, Pnrc1, Polr2c, Popdc2, Ppa1, Ppcs, Ppp1ca, Prodh2, Prpsap2, Psma6, Psmb3, Psmb4, Psmc4, Psmd13, Psmd6,
Psph, Ptgr2, Pth2r, PTHR1, Puf60, Pxmp4, Rab11a, Rab17, Rab5if, Ran, Ranbp9, Rangrf, Rarres2, Rdh16, Ren, Retsat, Rhoa, Rida, Rin2, Rpl12, Rpl32, Rpl39, Rps11, Rps15, Rps17,
Rtcb, Sae1, Samm50, Sar1b, Sat2, Scoc, Sdf2l1, Sdhb, Selenof, Selenop, Sephs1, Sephs2, Serf2, Sertad1, Slc19a1, Slc22a1, Slc22a18, Slc25a30, Slc29a3, Slc2a5, Slc7a12, Slc7a9, Sltm, Smurf2, Snx6,
Spp2, Srxn1, St3gal6, Suclg1, Tacr1, Tagln2, Tbca, Tff3, Tgm2, Thnsl2, Timm10, Timm8a1, Tmem126a, Tmem147, Tmem183a, Tmem223, Tmem252, Tmem256, Tnfrsf12a, Trap1, Trir, Tsc22d1, Tsku, Tst, Ttc1,
Txn1, Txnip, Ube2z, Ubqln1, UGT1A6, Uqcc2, Use1, Uso1, Vdac2, Vmp1, Vps29, Wdr1, Wfdc2, Yipf1, Yipf5, Ypel3, Yrdc, Zdhhc16, Zfp354a

Down-regulated or lower (281):
Aadat, Abca2, Abhd14b, Acsm2, Acss2, Auh, Agxt2, Akr7a3, Anapc5, Ankrd10, Ankrd13c, Anp32e, Anpep, Anxa5, Ap2m1, Apoo, Aqp4, Arf4, Arl2bp, Arl8b, Atp1b1, Atp5mc2, Atp5pb, Atp6ap2, Atp6v1a,
Atrnl1, Bcap31, Bckdhb, Bex3, Bri3, Btbd2, C1qbp, C5h1orf210, Ca2, Calb1, Calm2, Camk2n1, Canx, Cbx6, Cd63, Cd74, Cdipt, Cdo1, Cdv3l1, Cfl1, Cggbp1, Chd1l, Chmp5, Clcnka, Clp1,
Cltc, Cltrn, Cnot10, Col4a1, Col4a5, Comt, Cox5a, Cr1l, Cryab, Cs, Csrp1, Ctbp1, Ctsh, Ctsl, Cubn, Cxxc5, Cyb5b, Cycs, Dab2ip, Dcn, Ddx27, Ddx6, Defb1, Dlat, Dock8,
Dpp4, Dsp, Dstn, Dync1i2, Dynll1, Echs1, Egln1, Eln, Emc10, Enpep, Epcam, Ephx2, Etnk1, Fah, Fbln5, Fgf9, Fhl1, Flna, Furin, Gabarap, Gclc, Gclm, Gldc, Glyatl2, Gpha2,
Gpx3, Grn, Gsta2, Gstp1, Gstt3, Hand1, HIAT1, Hibadh, Hk1, Hnrnpk, Hnrnpm, Hsbp1, Hspa4, Hspe1, Ibsp, Idh3g, Igfbp5, Immt, Irf2bpl, Isyna1, Itgb1, Ivns1abp, Kank1, Kiaa1191, Kmt2b,
L1cam, Ldha, Ldhal1, LOC100125365, LOC690109, Lrp2, Lrpprc, Ltbp4, Lypla2, Maf, Mavs, Mdh2, Med25, Mfn2, Mier1, Mllt6, Mrfap1, Msl2, Mxd4, Myadm, Myh9, Ndufa3, Ndufa5, Ndufb10, Ndufb5,
Nedd4, Nek7, Nfib, Nherf1, Nid2, Nisch, Nme1, Nme2, Nnt, Notch2, Npm1, Nptxr, Nr2f6, Nrep, Nupr1, Odc1, Os9, Osbpl9, Osgin1, P4hb, Pacsin2, Park7, Pcolce, Pdia3, Pdk2,
Pgam1, Ppfibp1, Ppp1cb, Ppp1r1a, Ppp1r1b, Ppp2ca, Ppp2r1b, Prdx2, Psmd4, Ptcd3, Ptpn11, Pts, Pyroxd2, Rab29, Rack1, Rap1gap, Rbbp7, Reck, Rfx1, RGD1561181, RGD1564906, Rnasek, Rnf10, Rnf5, Rnpep,
Rpl10, Rpl10a, Rpl23, Rpl6, Rps10, Rps19, Rps6, Rps8, Rreb1, S100a4, Scnm1, Sdcbp, Sdhd, Sec31a, Selenow, Sert1, Sgta, Slc22a12, Slc25a3, Slc30a9, Slc3a1, Slc4a11, Slc4a4, Slco1a1, Slco4a1,
Smad5, Snrpel1, Sod1, Sod2, Son, Sostdc1, Sparc, Spon1, Spop, Spp1, Sptbn1, Stard7, Stmn1, Stt3b, Sub1, Sypl1, Tacstd2, Tceal8, Tceal9, Tgoln2, Thada, Timm23, Tln1, Tmed10, Tmed9,
Tmlhe, Tns1, Top1, Tpm4, Trak1, Tsc22d4, Tsen34, Tspan12, Tspan3, Tuba1b, Tubb4b, Ufsp2, Umod, Uqcrh, Urod, Usp33, Vdac3, Vegfa, Vim, Vps72, Wbp2, Wdfy1, Wdr13, Wls, Wsb2,
Xylb, Ywhah, Zfp219, Zfp36l1, Zfp36l2, Zfx
